# Genes Up-Regulated In WT Treated With PLX3397 Vs Control GSE136158

Organism: Mus musculus
Source: Enrichr library HDSigDB Mouse 2021
Set type: gene signatures collected for Huntington's disease research
Resource: https://www.hdinhd.org/

Genes (1084):
Aar2, Aarsd1, Abcb9, Abcd4, Abcf1, Abcf2, Abhd12, Abhd14a, Abhd16a, Abhd17a, Abt1, Abtb1, Acaa2, Acbd4, Acd, Acer2, Acot13, Actb, Actg1, Actl6b, Actn2, Actn4, Actr3b, Acy1, Adck5,
Adgrb1, Adprs, Adrm1, Adsl, Afg3l2, Agap3, Agpat1, Ahcy, Ahsa1, Aimp1, Aimp2, Aip, Ak6, Akap8l, Akt1s1, Alas1, Aldh2, Aldoa, Aldoc, Alg1, Alg3, Alkbh7, Anapc16, Angptl6, Ankrd37,
Anxa11, Anxa6, Aopep, Ap1s1, Ap2a1, Ap2m1, Ap5s1, Aplp1, Aprt, Arf1, Arf5, Arfgap1, Arfgap2, Arhgap10, Arhgdia, Arhgef15, Arhgef39, Arl5c, Arl6ip5, Arpc1a, Arpc2, Arpc3, Arpc5l, Arrdc2, Asb11,
Asb2, Asb6, Asic4, Asns, Asphd1, Asphd2, Atf5, Atf6b, Atg101, Atg4d, Atp1a1, Atp6ap1l, Atp6v0d1, Atp6v1e1, Aup1, Aurkaip1, Aven, Avpi1, B4galnt1, B4galt3, B4gat1, B9d2, Babam1, Babam2, Bad,
Bag6, Baiap2, Banf1, Bax, Bccip, Bckdha, Bckdk, Bcl3, Bcl7b, Bex1, Bloc1s1, Blvrb, Bnip1, Bop1, Borcs8, Brms1, Bsg, Btbd6, Bub3, Bud23, Bud31, Bysl, C1qtnf4, C2cd2l, C4b,
Cabp1, Cacnb1, Cacnb3, Cacng1, Cacng3, Cacng4, Calm2, Calr, Camkv, Cbr3, Ccdc106, Ccdc107, Ccdc12, Ccdc61, Ccdc92, Ccdc97, Ccm2, Cct3, Cct7, Cd248, Cdc34, Cdc37, Cdipt, Cdk2ap2, Cdk5r2,
Cdk5rap1, Cdpf1, Celf3, Cenpv, Cep19, Cerox1, Cers1, Cfl1, Chchd10, Chchd3, Chmp2a, Chmp4b, Chpf, Chrm1, Chst1, Chst12, Ciao1, Ciao3, Ciart, Cinp, Cited4, Ciz1, Ckb, Clu, Cnbd2,
Cnbp, Cnppd1, Coa3, Commd4, Comt, Cope, Cops6, Cops7a, Copz1, Coq4, Coq8a, Coro1b, Coro7, Cox10, Cox14, Cox4i2, Cox5b, Cox6a1, Cox6a2, Cpne5, Cpt1c, Crabp1, Creb3, Creld1, Creld2,
Crip1, Crip2, Crmp1, Csnk2b, Cstb, Ctdnep1, Ctnnbl1, Ctsa, Ctu2, Ctxn1, Cuedc2, Cx3cl1, Cxxc1, Cyb561d2, Cyb5a, Cyb5r1, Cyp46a1, Cystm1, Dact2, Dand5, Dap3, Dapk3, Dbn1, Dbp, Dcaf4,
Dcps, Dctn1, Dctn3, Dctn6, Dctpp1, Dda1, Ddit3, Ddit4l, Ddost, Ddt, Ddx18, Ddx27, Ddx28, Ddx47, Ddx49, Ddx54, Depp1, Dguok, Dhodh, Dhrs7, Dhrs7b, Dmap1, Dmtn, Dmwd, Dnajb5,
Dnajc17, Dnajc7, Dnal4, Dnlz, Dnpep, Dok3, Dpf1, Dph2, Dpm2, Dpp3, Drc1, Drd2, Drg1, Drg2, Dtnb, Dtx3, Dus1l, Dusp14, Dusp26, Dut, Dxo, Dym, E2f4, Ecsit, Eef1a2,
Eef1akmt1, Eefsec, Eepd1, Efna3, Eftud2, Egfl7, Egln2, Egr1, Ehbp1l1, Eif1, Eif2b1, Eif2b4, Eif2b5, Eif3b, Eif3c, Eif3d, Eif3g, Eif3l, Eif4a1, Eif4a3l1, Eif4h, Eif5a, Eipr1, Elac2, Elob,
Elp5, Emc10, Emc3, Emc4, Emcn, Eng, Eno2, Ephb6, Ephx1, Ephx4, Epn1, Epor, Eps8l1, Ercc1, Erf, Esam, Esd, Esrra, Etfb, Exosc4, Extl1, Fah, Fam110b, Fam162a, Fam171a2,
Fam174b, Fam43b, Fars2, Fastk, Fbll1, Fbxl15, Fbxl6, Fbxo31, Fbxw5, Fez1, Fgfbp1, Fibp, Fiz1, Fkbp2, Fkbp8, Fn3k, Fntb, Fsd1, Fth1, Fuom, Fut10, Fxyd1, Fxyd2, Fxyd3, Gabarapl1,
Gabrd, Gadd45gip1, Galnt18, Gapdhrt2, Gas5, Gatb, Gcat, Gde1, Gemin6, Get3, Gfus, Ggt1, Ggt7, Gins2, Gipc2, Glmp, Gmppa, Gmppb, Gmpr, Gnb2, Gnb5, Gnl1, Got2, Gpank1, Gpat2,
Gpatch4, Gpd1, Gpr6, Gps1, Gps2, Gpt, Gpx1, Grb7, Grik5, Grin1, Grina, Gripap1, Grwd1, Gsg1l, Gstm2, Gstp1, Gtf2f1, Gtf2h4, Gtpbp6, H2ac19, H2az1, Hagh, Haghl, Hdgfl2, Hebp1,
Hhatl, Hhipl1, Hirip3, Hmbs, Hmgcl, Hmox2, Hpca, Hras, Hrct1, Hrh3, Hsd17b10, Hsf1, Hsp90ab1, Hspa8, Hspb1, Hspb2, Hspbp1, Htra1, Iah1, Icam2, Icam5, Id1, Ier5, Ier5l, Ifitm1,
Ifitm2, Igfbp2, Igfbp4, Igfbp7, Ighmbp2, Igsf8, Il34, Il3ra, Ilf2, Impdh1, Ing4, Inha, Inka2, Ino80e, Insyn1, Ints5, Irf2bp1, Isyna1, Itpa, Itpka, Jakmip1, Josd2, Jsrp1, Jup, Kank3,
Kat2a, Katnb1, Kcnh3, Kcnip3, Kcnj11, Kcnj4, Kcnj8, Kcns1, Kctd17, Kifc5b, Klc3, Klf16, Klf5, Klhdc4, Klhdc9, Klhl35, Kmt5c, Kptn, Krt10, Krt25, Krt9, Lamp5, Lancl1, Lcmt1, Ldb1,
Ldha, Ldhb, Lemd2, Lenep, Leng9, Lhpp, Limd2, Lime1, Lin7b, Lmo4, Lmod1, Lonp1, Lpcat4, Lrfn3, Lrfn4, Lrrc14, Lrrc42, Lrrc73, Lrrn2, Lrwd1, Lsm4, Lsm7, Lypla2, Lyrm4, Mad2l2,
Maf1, Mak16, Man2c1, Manbal, Map1lc3b, Map1s, Map2k2, Mapkapk5, Marchf3, Matk, Mbd3, Mchr1, Mcm5, Mcrs1, Mdh1, Mdh2, Mecr, Med10, Med16, Med24, Med25, Med27, Med28, Med29, Meis3,
Men1, Mettl18, Mettl22, Mgat4b, Mgp, Mib2, Micu1, Mien1, Mif, Mlf2, Mmp17, Mospd3, Mpdu1, Mpp3, Mppe1, Mpst, Mrm3, Mrpl12, Mrpl16, Mrpl2, Mrpl24, Mrpl30, Mrpl4, Mrpl40, Mrpl42,
Mrpl44, Mrpl46, Mrpl53, Mrpl57, Mrpl58, Mrps18c, Mrps21, Mrps28, Mrps33, Mrps7, Mrto4, Msra, mt-Co2, Mthfsd, Mtln, Mtx1, Muc3a, Mus81, Mxra8, Myg1, Myl12b, Myl6, Myl9, Naa80, Nab2,
Nabp2, Napa, Nat14, Naxd, Ncdn, Nck2, Ncln, Ndor1, Ndufa1, Ndufa10, Ndufa11, Ndufa5, Ndufa7, Ndufa9, Ndufaf3, Ndufb10, Ndufb3, Ndufb7, Ndufs3, Ndufs4, Ndufs7, Ndufs8, Ndufv1, Ndufv2, Necab2,
Neu2, Nfkbib, Nfs1, Nfyc, Ngef, Nhp2, Nit1, Nit2, Nlrp6, Nob1, Noc2l, Noc4l, Nol12, Nop53, Nop9, Nosip, Notch4, Nr1h2, Nr4a1, Nrde2, Nrgn, Nrn1l, Nsg2, Nubp2, Nudt16l1,
Nudt18, Nudt3, Numbl, Nup62, Nup85, Oaf, Oaz1, Ogfr, Ormdl3, Otub1, Otulin, Pacsin3, Paf1, Pantr1, Parp6, Pars2, Pbp2, Pcbp3, Pcgf1, Pcna, Pcp4, Pcp4l1, Pcyt2, Pdcd2l, Pdcd6,
Pde4c, Pdlim7, Pdrg1, Pdyn, Pef1, Pelp1, Penk, Per1, Pet100, Pex16, Pex6, Pfdn2, Pfdn6, Pfkm, Pfn1, Pgam2, Pgk1, Phb2, Phc2, Phgdh, Phyhip, Pianp, Pias4, Pick1, Pih1d1,
Pik3r2, Pin1rt1, Pkm, Pla2g4b, Plcl2, Plcxd1, Pld3, Plekhg5, Plekhj1, Plk5, Plpp7, Plrg1, Pnkp, Poc1a, Poll, Polr1b, Polr1h, Polr2c, Polr2f, Polr2j, Polr2k, Polr2l, Polr3h, Pomc, Pop5,
Pop7, Por, Porcn, Pou3f1, Ppa2, Ppdpf, Ppil2, Ppox, Ppp1ca, Ppp1r12c, Ppp1r1a, Ppp1r1b, Ppp1r37, Ppp1r3g, Ppp2r1a, Ppp2r5d, Ppp4c, Ppt2, Pqbp1, Pradc1, Prcc, Prdx6, Preb, Prelid1, Prkag1,
Prkcg, Prkcsh, Prmt1, Prpf6, Prr22, Prr7, Prrt1, Prrt2, Prrt3, Prss53, Psd, Psenen, Psma5, Psma7, Psmb2, Psmb3, Psmb4, Psmb5, Psmb6, Psmc1, Psmc2, Psmc3, Psmc4, Psmd13, Psmd2,
Psmd3, Psmd7, Psmd9, Psme3ip1, Psmg4, Ptms, Ptov1, Ptp4a3, Ptpmt1, Ptprn, Puf60, Pwwp2b, Pycr2, Rab24, Rab3ip, Rab40c, Rabac1, Rabggta, Rabl6, Rad9a, Raly, Ramp1, Ranbp3, Rap1gap, Rasgrp2,
Rasip1, Rassf1, Rbbp7, Rbck1, Rbfa, Rbm42, Rbp4, Rce1, Rcor2, Rec8, Reep2, Rem2, Rfc5, Rfng, Rgs11, Rgs14, Ripor1, Rit1, Rmnd5b, Rnf112, Rnf126, Rnf166, Rnf167, Rnf207, Rnf208,
Rnf40, Rnpep, Romo1, Rpa2, Rpl28, Rpl29, Rpl31, Rpl7a, Rpp21, Rpp25, Rpp25l, Rprml, Rps19bp1, Rps6ka4, Rps6kb2, Rpusd1, Rras, Rrp1, Rrp7a, Rrp9, Rtf2, Rtkn, Rundc1, Ruvbl1, Ruvbl2,
Rxrb, Rxrg, S100a10, S100a4, S100a6, Safb, Samd1, Sap25, Sart1, Sbsn, Scamp3, Scamp4, Scnm1, Sco2, Sdhc, Sdr39u1, Sec13, Selenom, Selenow, Sem1, Sephs2, Septin5, Serpina9, Serpinc1, Sertad1,
Setd4, Sf3a2, Sf3a3, Sf3b5, Sgsm3, Sgta, Sh3bgrl3, Sh3glb2, Shb, Shf, Shkbp1, Shmt2, Sigirr, Sil1, Sirt7, Slc25a3, Slc25a33, Slc25a5, Slc35a4, Slc35h1, Slc37a4, Slc61a1, Slc68a1, Slc7a4, Smarcb1,
Smarcd3, Smg9, Smim18, Smim20, Smn1, Smyd5, Snai3, Snapc2, Snhg20, Snrnp40, Snrpa, Snrpb, Snrpc, Snrpd1, Snrpd2, Snrpd3, Snx15, Snx17, Snx3, Spag7, Spata2l, Spns1, Spout1, Sppl2b, Spry2,
Spsb3, Sra1, Srm, Srp9, Srrt, Ssna1, Ssrp1, Sstr5, Ssu72, St3gal5, St6galnac2, Stard10, Stard3, Stk11, Stk32c, Stmn4, Stn1, Stub1, Stx6, Suclg1, Surf2, Sympk, Synpo, Syt12, Syt3,
Tada3, Taf10, Taf11, Taf1c, Taldo1, Tamalin, Tarbp2, Tbc1d17, Tbcc, Tbl3, Tbrg1, Tceal3, Tcp1, Tecpr1, Tecr, Ten1, Tesc, Tex264, Tgfbr3l, Thap11, Thap4, Thap7, Them6, Thoc5, Thoc6,
Thop1, Thy1, Timm10, Timm13, Timm23, Timm44, Tinagl1, Tm2d2, Tm7sf2, Tmco6, Tmed9, Tmem107, Tmem109, Tmem11, Tmem115, Tmem120a, Tmem132a, Tmem151a, Tmem158, Tmem191, Tmem192, Tmem198, Tmem205, Tmem208, Tmem234,
Tmem240, Tmem256, Tmem258, Tmem259, Tmem265, Tmem38a, Tmem41a, Tmem50a, Tmem51, Tmem86b, Tmprss6, Tmprss9, Tnfaip8l1, Tnfrsf25, Tnni1, Tomm34, Tomm40, Tomm40l, Tpgs1, Tpi1, Tpm1, Tpra1, Tpst1, Tpst2, Trappc3,
Triap1, Trim28, Trmt1, Trpc4ap, Tspo, Tsr3, Tuba4a, Tubg1, Tufm, Tut1, Txn2, Txnl4b, Tyro3, Tysnd1, U2af1, U2af1l4, U2af2, Ubac1, Ubald1, Ubb, Ubc, Ube2g2, Ubl7, Ubox5, Ubtf,
Ubxn6, Ufc1, Unc45b, Upp1, Uqcc1, Uqcr11, Uqcrb, Uqcrc1, Uqcrq, Urod, Ushbp1, Usp18, Usp21, Utp4, Vgf, Vma22, Vps16, Vps18, Vps25, Vps45, Vps52, Vps53, Vps72, Vrk3, Vti1b,
Vtn, Vwf, Washc3, Wbp2, Wdr18, Wdr45, Wdr54, Wdr73, Wdr74, Wdr83os, Wnt2, Wrap73, Wtip, Xab2, Xrcc1, Yif1a, Yif1b, Yipf3, Yjefn3, Zbtb17, Zbtb45, Zbtb48, Zbtb8a, Zc3hc1, Zdhhc1,
Zdhhc12, Zdhhc18, Zdhhc4, Zfand2b, Zfpl1, Zfyve19, Znhit2, Znrd2, Zswim7

Study: GSE136158
